# AZD-8055_SW48

Organism: Homo sapiens
Source: Harmonizome dataset Tahoe Therapeutics Tahoe 100M Perturbation Atlas
Set type: drug perturbation
Association: gene-drug perturbation associations by differential expression of gene following drug perturbation
Measurement: gene expression by RNA-seq

AZD-8055 perturbation in SW48 cell line (Tahoe Therapeutics)

Increased expression (100):
- HSP90AA1 (heat shock protein 90 alpha family class A member 1)
- ITGA2 (integrin subunit alpha 2)
- RPS2 (ribosomal protein S2)
- HSPA8 (heat shock protein family A (Hsp70) member 8)
- ATXN1 (ataxin 1)
- EGFR (epidermal growth factor receptor)
- HIVEP2 (HIVEP zinc finger 2)
- EEF1A1 (eukaryotic translation elongation factor 1 alpha 1)
- RPL3 (ribosomal protein L3)
- MACF1 (microtubule actin crosslinking factor 1)
- LAMA4 (laminin subunit alpha 4)
- RCOR1 (REST corepressor 1)
- ZSWIM6 (zinc finger SWIM-type containing 6)
- SGMS2 (sphingomyelin synthase 2)
- NUP50 (nucleoporin 50)
- ACTG1 (actin gamma 1)
- SLC2A1 (solute carrier family 2 member 1)
- NDRG1 (N-myc downstream regulated 1)
- PHLDA1 (pleckstrin homology like domain family A member 1)
- SNX9 (sorting nexin 9)
- FHL2 (four and a half LIM domains 2)
- MYO5B (myosin VB)
- EFNB2 (ephrin B2)
- GBE1 (1,4-alpha-glucan branching enzyme 1)
- ITGB1 (integrin subunit beta 1)
- CLIP2 (CAP-Gly domain containing linker protein 2)
- RPS18 (ribosomal protein S18)
- POTEF (POTE ankyrin domain family member F)
- YAP1 (Yes1 associated transcriptional regulator)
- ATP2B1 (ATPase plasma membrane Ca2+ transporting 1)
- LAMC2 (laminin subunit gamma 2)
- MPP2 (MAGUK p55 scaffold protein 2)
- BIRC3 (baculoviral IAP repeat containing 3)
- CPOX (coproporphyrinogen oxidase)
- TSC22D2 (TSC22 domain family member 2)
- PCBP2 (poly(rC) binding protein 2)
- JARID2 (jumonji and AT-rich interaction domain containing 2)
- SEPTIN9 (septin 9)
- AKAP13 (A-kinase anchoring protein 13)
- SMAD3 (SMAD family member 3)
- ZHX2 (zinc fingers and homeoboxes 2)
- TGFBR2 (transforming growth factor beta receptor 2)
- GATAD2A (GATA zinc finger domain containing 2A)
- DSCAM (DS cell adhesion molecule)
- SQSTM1 (sequestosome 1)
- SAMD4A (sterile alpha motif domain containing 4A)
- BRD2 (bromodomain containing 2)
- SGPP2 (sphingosine-1-phosphate phosphatase 2)
- HOMER1 (homer scaffold protein 1)
- SIPA1L1 (signal induced proliferation associated 1 like 1)
- FAT1 (FAT atypical cadherin 1)
- CDCP1 (CUB domain containing protein 1)
- FZR1 (fizzy and cell division cycle 20 related 1)
- APLP2 (amyloid beta precursor like protein 2)
- P4HB (prolyl 4-hydroxylase subunit beta)
- ZFP36L1 (ZFP36 like 1 zinc finger CCCH-type)
- PAPOLA (poly(A) polymerase alpha)
- HMGA2 (high mobility group AT-hook 2)
- SYNE2 (spectrin repeat containing nuclear envelope protein 2)
- MYH9 (myosin heavy chain 9)
- FOS (Fos proto-oncogene, AP-1 transcription factor subunit)
- ARIH1 (ariadne RBR E3 ubiquitin protein ligase 1)
- RABGEF1 (RAB guanine nucleotide exchange factor 1)
- CD44 (CD44 molecule (IN blood group))
- ZNRF3 (zinc and ring finger 3)
- NPM1 (nucleophosmin 1)
- SPAG9 (sperm associated antigen 9)
- ARHGAP21 (Rho GTPase activating protein 21)
- FAM107B (family with sequence similarity 107 member B)
- RPL21 (ribosomal protein L21)
- COPA (coat protein complex I subunit alpha)
- ZFP36L2 (ZFP36 like 2 zinc finger CCCH-type)
- WWOX (WW domain containing oxidoreductase)
- BNIP3L (BCL2 interacting protein 3 like)
- IRS2 (insulin receptor substrate 2)
- AKAP9 (A-kinase anchoring protein 9)
- SPTAN1 (spectrin alpha, non-erythrocytic 1)
- VEGFA (vascular endothelial growth factor A)
- GLCCI1 (glucocorticoid induced 1)
- BACH2 (BACH transcriptional regulator 2)
- CPEB2 (cytoplasmic polyadenylation element binding protein 2)
- EXT1 (exostosin glycosyltransferase 1)
- NOS1AP (nitric oxide synthase 1 adaptor protein)
- MAN1A1 (mannosidase alpha class 1A member 1)
- USP9X (ubiquitin specific peptidase 9 X-linked)
- ARL15 (ARF like GTPase 15)
- EIF4B (eukaryotic translation initiation factor 4B)
- TPM3 (tropomyosin 3)
- RNASEH2A (ribonuclease H2 subunit A)
- FOSB (FosB proto-oncogene, AP-1 transcription factor subunit)
- RNASE1 (ribonuclease A family member 1, pancreatic)
- ALCAM (activated leukocyte cell adhesion molecule)
- ASPH (aspartate beta-hydroxylase)
- SVIL (supervillin)
- MCL1 (MCL1 apoptosis regulator, BCL2 family member)
- DSPP (dentin sialophosphoprotein)
- CREB5 (cAMP responsive element binding protein 5)
- NAV2 (neuron navigator 2)
- VMP1 (vacuole membrane protein 1)
- CTSB (cathepsin B)

Decreased expression (100):
CD55, PTMA, TMSB10, GPRC5A, CD36, FERMT1, OXR1, HDAC2, RPS24, RBM25, FRAS1, SERINC5, HSPA5, RPLP1, SCD, LRP8, RPL35A, MTAP, IMMP2L, ANXA1, GAPDH, PABPC1, RPL32, CD9, LAMB3,
SERPINB1, MT2A, NEK7, AOPEP, RAD51B, PPFIBP1, RPS29, RPS19, THOC2, OSBPL3, EIF1, RPL11, TAF1D, MBNL1, TPT1, CMSS1, RPL12, EZR, PDLIM5, PHF14, RPS4X, AREG, FHIT, GPHN, KRT18,
IER3, NEMF, CTDSPL, UBE3C, RPS3, DENND1A, CUX1, VCL, PAN3, S100A11, HSPD1, KLF3, TUBB, RPL34, HNRNPH1, KPNB1, FOSL1, HIBADH, BIRC6, SMYD3, HLA-B, RPL7A, VDAC1, RPS21, PGK1,
RALGPS2, S100A6, PRRC2C, NUCKS1, TANC1, ANXA2, FMNL2, COG5, KRT8, MTHFD1L, HPGD, CCND1, PERP, PALS2, RPLP2, RPL23, LMO7, PRKDC, ANAPC5, RPS13, RPLP0, RPS6, MGAT5, NR4A1, RPL36
